# type 2 diabetes mellitus DOID-9352 human GSE23343 sample 893

Organism: Homo sapiens
Source: Enrichr library Disease Perturbations from GEO
Set type: genes differentially expressed in disease samples or models against controls
Resource: http://www.ncbi.nlm.nih.gov/geo/

Up-regulated or higher (256):
ACOT2, ADAD2, ADGRB1, AGPAT4, ALKAL2, ALPL, ANXA2P1, AOC1, AQP5, ARG2, ARHGAP26-AS1, ARSJ, ASB16, BANF2, BARX2, BEND4, BEX5, BFSP1, BPI, CASP5, CBLN3, CDH17, CEP95, CERS1, CFAP53,
CHST8, CHURC1, CIMIP2C, CPE, CRLF2, CRP, CT47A7, CTTNBP2, CXCL6, CXCR2, CYP26A1, DACT1, DCD, DCDC2B, DDX11L2, DEGS2, DIO3, DNAAF8, DNAH17, DTX2, DUSP26, DYNLT5, EDN2, EPCAM, EPHX3,
ERVH-6, ESRRG, EXOC6B, EYA2, FABP2, FAM178B, FAM194C, FBN3, FBXL2, FEV, FHL2, FKSG29, FLJ30901, FLJ31713, FLRT2, FSD1, GAST, GDF2, GDPD2, GGTLC2, GOLGA2P2Y, GOLGA6D, GPR83, GREP1, GSTM1,
GSTM2, GTF2H2, H2AC11, HBD, HMGCR, HMHB1, HOXA-AS3, HOXA2, HS3ST3A1, HSH2D, HTR3C, HTRA4, IFNL1, IGKV3-20, IGKV4-1, IL18, IL22RA2, IL33, INAVA, INKA1, ITM2A, ITPKA, JCHAIN, KCNE2, KHDRBS2,
KMT2E-AS1, KRT9, KRTAP3-2, LCA5L, LHFPL4, LIAS, LIN28A, LINC00028, LINC00326, LINC00445, LINC00607, LINC00906, LINC00920, LINC00921, LINC00930, LINC00958, LINC02878, LINC02901, LOC100129309, LOC100129463, LOC100129935, LOC100130548, LOC100132939, LOC100286921, LOC100287027,
LOC100287166, LOC100288123, LOC100288590, LOC100499489, LOC100505986, LOC100506691, LOC100507140, LOC100507560, LOC100507745, LOC100508797, LOC101928460, LOC101928700, LOC101928851, LOC101929172, LOC101929441, LOC158402, LOC158434, LOC388780, LOC403323, LOC441124, LOC441179, LOC441242, LOC645984, LOC79999, LRRC10B,
LRRC55, LRRC70, LY6G6F, MAGEE1, MAMDC2, MAP3K15, MINDY4, MLLT11, MMP3, MNDA, MSI1, MST1R, NDNF, NGB, NKAPP1, NRARP, OLFM2, OR1J2, OR7A10, OR7C1, OSBP2, OTOP2, P2RY1, PCDH19, PCDHA10,
PCDHB14, PCDHB5, PCSK5, PEG10, PF4, PHACTR3, PKP3, PLA2G4F, PNMT, PNPLA1, POLR2M, PPBP, PPP1R14C, PRKACG, PRKAG3, PRKG2, PRO2964, PRPS1L1, PRR7-AS1, PSG7, PTH2R, PTK6, RAD21-AS1, RADIL, RASSF3,
RAX2, RBBP8NL, RBP3, RETN, RGS9, RHOV, RPS6KA2-AS1, RUMY4, SCGB3A1, SCNN1B, SCUBE2, SELE, SERPINA12, SETD1A, SGCE, SH2D4B, SH2D5, SHCBP1L, SLC14A1, SLC25A3P1, SLC6A9, SLC7A11, SNAPC2, SNORA72, ST6GALNAC1,
SV2B, SYCE3, TEDAR, TENT5B, TFAP2D, TFPI2, TG, TGM6, TINAGL1, TLCD3A, TMC1, TMEM100, TMEM117, TMEM225B, TMPRSS11B, TRBV24-1, TRBV27, TRIM64EP, TRPM2-AS, TULP1, UBE2E2-DT, UBE2T, UGT2A3, VSTM2L, WFDC3,
WNT2, XIRP1, ZNF296, ZNF658, ZNF76, ZNF861P

Down-regulated or lower (344):
A4GNT, ACTA1, ADAM11, ADAMTSL2, ADIRF, AGBL1, ALKBH4, AMN, ANKRD19P, ANKRD31, ARAP1, ARFGAP1, ARHGEF19, ASB3, ASPSCR1, ATP6V0E2-AS1, B3GALT5, BAGE4, BCAR4, BCRP3, BIN2, BPIFB4, BRAT1, BRICD5, BRME1,
BTN1A1, BUB1B, C18orf15, C1orf87, C1QTNF2, CACNG3, CALCB, CAPN12, CAPZA3, CASKIN1, CCDC142, CCDC154, CCDC54, CCNYL2, CCR6, CCR7, CCSER1, CCZ1B, CDCA8, CDH20, CDIPTOSP, CDKL2, CELA1, CFAP210, CFAP95-DT,
CHRND, CIB4, CIMAP1D, CKM, CLCN7, CNTN5, CPO, CPS1-IT1, CRIP2, CRISP2, CRYBB3, CYP11A1, DCST1, DDX19B, DMRTA2, DNLZ, DNM1, DOC2A, EFHD1, EGFEM1P, ENPP7, EVA1C, EXOC3L4, FADS2, FAHD2A,
FAM153A, FAM224B, FAM228A, FAM229A, FAM86B1, FAR2P1, FCHO1, FGF6, FGF8, FGFRL1, FKBP10, FKRP, FOLR1, FOLR3, FRMD7, FSD2, FSTL3, FSTL5, GAB4, GABARAPL3, GARIN5A, GJA8, GLTPD2, GOLGA6L2, GPAT2,
GPHA2, GPR162, GPRC5A, GRIP2, GUCY2D, H2BC10, HCRTR1, HGFAC, HOXD4, HSPC081, HSPG2, IFNB1, IGFALS, IGFL2, IGLV4-3, IL20RB, IL21R-AS1, IL24, IL32, INO80E, INSL5, IQCN, KCNJ12, KCNN4, KCNQ1OT1,
KCNU1, KIF12, KIRREL3, KRTAP19-1, KRTAP3-3, KRTAP4-9, LAMB2P1, LDLRAD4-AS1, LEMD1, LGI1, LINC00174, LINC00567, LINC00668, LINC00700, LINC00838, LINC00853, LINC00867, LINC00951, LINC01504, LINC01599, LMNB2, LOC100127940, LOC100128909, LOC100129103, LOC100129917,
LOC100130456, LOC100131170, LOC100131541, LOC100132570, LOC100287432, LOC100293211, LOC100505600, LOC100505711, LOC100505811, LOC100505820, LOC100506014, LOC100506019, LOC100506397, LOC100506526, LOC100506553, LOC100506591, LOC100507063, LOC100507123, LOC100507477, LOC100507653, LOC100507670, LOC100510292, LOC100510557, LOC100996255, LOC101927131,
LOC101927282, LOC101927746, LOC101928068, LOC101928718, LOC101929319, LOC101929454, LOC102724612, LOC102800447, LOC219688, LOC283665, LOC284600, LOC286059, LOC340178, LOC340340, LOC400768, LOC619427, LOC642980, LOC728084, LOC729580, LOC729652, LOC729732, LRRC56, LRRIQ1, LY6G6E, MAP4K2,
MAPK8IP1, MB, MEF2B, MGC27382, MIR3663HG, MKNK1-AS1, MORC1, MSANTD1, MTA2, MUC3B, MXD3, MXRA8, MYBPC1, MYBPC2, MYH1, MYH2, MYL1, MYL11, MYL2, MYO15B, NAA80, NKX2-5, NOC4L, NOS1AP, NOXO1,
NPM2, NRAD1, NRXN2, NT5M, NUP188, NWD2, NXF5, OGFR, OPLAH, OR2S2, OR5I1, OR6A2, OSGIN1, P2RX7, PAFAH1B3, PAK3, PAK6-AS1, PARD3-DT, PCDHAC2, PDE9A, PEX6, PGAM2, PICK1, PILRB, PLEKHG6,
PLPPR3, PMS2P9, POM121L12, POPDC3, POU2AF2, PPP1R2C, PRAMEF11, PRMT7, PRR15, PRR19, PRR22, PRR30, PWAR5, PYGM, RAG1, RASA4B, RENBP, RGSL1, RIPOR1, RNASE11, RNF208, RORB, RPL34-DT, RUNDC1, S100A4,
S100A7, S100A9, SCGB2B2, SCGB3A2, SEBOX, SEMA6C, SEPTIN1, SH3PXD2A, SLC12A5, SLC27A4, SLC2A1-DT, SLC4A11, SLITRK4, SLN, SMNP, SMPX, SNAPC4, SOSTDC1, SPESP1, SPTBN2, SRARP, SSPOP, SSTR4, SSTR5-AS1, SSX7,
ST6GALNAC2, STAG3L1, STAM-DT, STX1A, SUSD4, TAF13, TAFA2, TAFAZZIN, TAMALIN, TECTB, TEDC2, TFAP4, THAP3, TMCO2, TMEM235, TMEM254-AS1, TMEM272, TMEM35A, TMEM72-AS1, TNFRSF13C, TNNC1, TNNC2, TNNI2, TNS2, TP53TG3B,
TRGV3, TRIM28, TTTY2B, UBQLNL, UGT1A7, UGT2B17, USHBP1, WASH2P, WDR25, WDR97, ZDHHC8, ZGLP1, ZMIZ1-AS1, ZNF358, ZNF444, ZNF530, ZNF687, ZNF705G, ZNF827

Study: GSE23343
